acetazolamide-1686
Homo sapiens, Harmonizome dataset CMAP Signatures of Differentially Expressed Genes for Small Molecules

Set type: small molecule perturbation
Association: gene-small molecule associations by differential expression of gene following small molecule perturbation
Measurement: gene expression by microarray

Increased expression (99):
- RGS14 (regulator of G protein signaling 14)
- NECTIN3 (nectin cell adhesion molecule 3)
- ACBD3 (acyl-CoA binding domain containing 3)
- SMARCD1 (SWI/SNF related BAF chromatin remodeling complex subunit D1)
- PTCRA (pre T cell antigen receptor alpha)
- RANBP3 (RAN binding protein 3)
- PPP1R3D (protein phosphatase 1 regulatory subunit 3D)
- LARP7 (La ribonucleoprotein 7, transcriptional regulator)
- ZNF747 (zinc finger protein 747)
- CACNB2 (calcium voltage-gated channel auxiliary subunit beta 2)
- MAPK8 (mitogen-activated protein kinase 8)
- PHEX (phosphate regulating endopeptidase X-linked)
- EVA1B (eva-1 homolog B)
- SLC4A4 (solute carrier family 4 member 4)
- GLRX (glutaredoxin)
- CD83 (CD83 molecule)
- INKA2 (inka box actin regulator 2)
- ADAM23 (ADAM metallopeptidase domain 23)
- TM2D1 (TM2 domain containing 1)
- RAD54B (RAD54 homolog B)
- GAMT (guanidinoacetate N-methyltransferase)
- TRIO (trio Rho guanine nucleotide exchange factor)
- PARD6B (par-6 family cell polarity regulator beta)
- HOXC5 (homeobox C5)
- ZFPL1 (zinc finger protein like 1)
- GOSR2 (golgi SNAP receptor complex member 2)
- LMNB1 (lamin B1)
- LMF1 (lipase maturation factor 1)
- LIMS2 (LIM zinc finger domain containing 2)
- SPG21 (SPG21 abhydrolase domain containing, maspardin)
- DCAF8 (DDB1 and CUL4 associated factor 8)
- HFE (homeostatic iron regulator)
- MED25 (mediator complex subunit 25)
- ADGRG2 (adhesion G protein-coupled receptor G2)
- NR1D2 (nuclear receptor subfamily 1 group D member 2)
- BORCS6 (BLOC-1 related complex subunit 6)
- RYR2 (ryanodine receptor 2)
- AFF1 (ALF transcription elongation factor 1)
- MAFB (MAF bZIP transcription factor B)
- ITPR1 (inositol 1,4,5-trisphosphate receptor type 1)
- GUCY1B2 (guanylate cyclase 1 soluble subunit beta 2 (pseudogene))
- PRPF18 (pre-mRNA processing factor 18)
- CYP3A4 (cytochrome P450 family 3 subfamily A member 4)
- PAIP2B (poly(A) binding protein interacting protein 2B)
- SLC67A1-AS (SLC67A1 antisense RNA)
- PBX2 (PBX homeobox 2)
- ADAMTS7 (ADAM metallopeptidase with thrombospondin type 1 motif 7)
- CST6 (cystatin E/M)
- STAG3L4 (STAG3 cohesin complex component like 4 (pseudogene))
- TRMT9B (tRNA methyltransferase 9B (putative))
- BMP4 (bone morphogenetic protein 4)
- H4C5 (H4 clustered histone 5)
- MRPL41 (mitochondrial ribosomal protein L41)
- CDC25C (cell division cycle 25C)
- FRS2 (fibroblast growth factor receptor substrate 2)
- KDM4C (lysine demethylase 4C)
- GSTCD (glutathione S-transferase C-terminal domain containing)
- CDKAL1 (CDKAL1 threonylcarbamoyladenosine tRNA methylthiotransferase)
- TBC1D5 (TBC1 domain family member 5)
- ALDH1L1 (aldehyde dehydrogenase 1 family member L1)
- DUSP13B (dual specificity phosphatase 13B)
- NCALD (neurocalcin delta)
- FGFR1 (fibroblast growth factor receptor 1)
- GRK2 (G protein-coupled receptor kinase 2)
- PHLDA1 (pleckstrin homology like domain family A member 1)
- SH3BP2 (SH3 domain binding protein 2)
- FH (fumarate hydratase)
- GPR19 (G protein-coupled receptor 19)
- FURIN (furin, paired basic amino acid cleaving enzyme)
- TH (tyrosine hydroxylase)
- LMAN1 (lectin, mannose binding 1)
- GPRIN2 (G protein regulated inducer of neurite outgrowth 2)
- ZNF675 (zinc finger protein 675)
- SP1 (Sp1 transcription factor)
- CD70 (CD70 molecule)
- GRPR (gastrin releasing peptide receptor)
- MCOLN3 (mucolipin TRP cation channel 3)
- PVT1 (Pvt1 oncogene)
- FSCN1 (fascin actin-bundling protein 1)
- ICOSLG (inducible T cell costimulator ligand)
- PAPOLA (poly(A) polymerase alpha)
- MYO10 (myosin X)
- RAB28 (RAB28, member RAS oncogene family)
- DDX3X (DEAD-box helicase 3 X-linked)
- PLK3 (polo like kinase 3)
- TFPI (tissue factor pathway inhibitor)
- ARHGEF7 (Rho guanine nucleotide exchange factor 7)
- GPR153 (G protein-coupled receptor 153)
- PPP2R3A (protein phosphatase 2 regulatory subunit B''alpha)
- ARNT (aryl hydrocarbon receptor nuclear translocator)
- NF1 (neurofibromin 1)
- STS (steroid sulfatase)
- PPP4R3A (protein phosphatase 4 regulatory subunit 3A)
- KCNQ3 (potassium voltage-gated channel subfamily Q member 3)
- ZNF37BP (zinc finger protein 37B, pseudogene)
- NCOA2 (nuclear receptor coactivator 2)
- SCGB2A2 (secretoglobin family 2A member 2)
- TSNAXIP1 (translin associated factor X interacting protein 1)
- FBXL15 (F-box and leucine rich repeat protein 15)

Decreased expression (98):
ABHD18, ACAD10, ACTR8, AHDC1, ALOX12P2, ARHGEF26, ARRB1, BBC3, BCL11B, BCL2L2, BEX4, C9orf40, CEBPA, CEP85, CHKB, CLCN2, COL9A2, CPAP, CPTP, CTNNBIP1, CTSC, CWC25, CYP26A1, EHHADH, ERCC5,
FAAH, FAM30A, FAN1, FCHSD2, FGD6, FHOD1, FLT4, FSTL3, GBP2, GFOD1, GINS4, GRWD1, GUF1, HIRA, INAVA, INPP5A, IPPK, IQCE, KCNN4, KIAA0894, LAMB3, LTBR, MAN2C1, MANBA, MFAP2,
MITF, MSANTD2, MYL5, MYO1D, NALF2, NDRG4, NIPAL2, NKRF, PALS2, PDIA3, PHLPP1, PLEKHA1, PLEKHJ1, PPIP5K1, PPP1R13L, PRKAB2, PSTPIP2, QTRT1, RFNG, RNF121, SCML2, SETD1B, SH2D4A, SIN3B, SLC35C1,
SLC4A2, SMAD7, SND1-IT1, SOX12, SPSB1, SUZ12P1, TBC1D12, TEDC2, THBS3, THRAP3, TIMM22, TKFC, TMEM120B, TNS2, TPST1, TRAF2, TRPM4, TTF2, TUBA3C, TUBA3D, VPS37B, ZBED1, ZNF652
